# BRD-K63239300_-666_HEPG2_6.0_h_10.0_um

Organism: Homo sapiens
Source: Harmonizome dataset LINCS L1000 CMAP Signatures of Differentially Expressed Genes for Small Molecules
Set type: small molecule perturbation
Association: gene-small molecule associations by differential expression of gene following small molecule perturbation
Measurement: gene expression by L1000 assay

Increased expression (54):
- 1060P11.3
- AIM2 (absent in melanoma 2)
- ALOX5AP (arachidonate 5-lipoxygenase activating protein)
- AZGP1 (alpha-2-glycoprotein 1, zinc-binding)
- BCL11A (BCL11 transcription factor A)
- C1QA (complement C1q A chain)
- C1QB (complement C1q B chain)
- CA9 (carbonic anhydrase 9)
- CAV2 (caveolin 2)
- CBX1 (chromobox 1)
- CCNA1 (cyclin A1)
- CD9 (CD9 molecule)
- CHI3L1 (chitinase 3 like 1)
- COL4A2 (collagen type IV alpha 2 chain)
- COXFA4L2 (cytochrome c oxidase hypoxia associated subunit FA4L2)
- CXCL10 (C-X-C motif chemokine ligand 10)
- CXCL11 (C-X-C motif chemokine ligand 11)
- CXCL9 (C-X-C motif chemokine ligand 9)
- DAB2 (DAB adaptor protein 2)
- EBI3 (Epstein-Barr virus induced 3)
- EGLN3 (egl-9 family hypoxia inducible factor 3)
- EPN2 (epsin 2)
- FIS1 (fission, mitochondrial 1)
- GPM6A (glycoprotein M6A)
- GSTP1 (glutathione S-transferase pi 1)
- GUSBP3 (GUSB pseudogene 3)
- HBB (hemoglobin subunit beta)
- HILPDA (hypoxia inducible lipid droplet associated)
- HOPX (HOP homeobox)
- HPGD (15-hydroxyprostaglandin dehydrogenase)
- IDO1 (indoleamine 2,3-dioxygenase 1)
- KLK11 (kallikrein related peptidase 11)
- KLK3 (kallikrein related peptidase 3)
- LAMP3 (lysosome associated membrane protein 3)
- MAP7 (microtubule associated protein 7)
- MTSS1 (MTSS I-BAR domain containing 1)
- NDRG1 (N-myc downstream regulated 1)
- NMU (neuromedin U)
- NR1H2 (nuclear receptor subfamily 1 group H member 2)
- PAEP (progestagen associated endometrial protein)
- PFKP (phosphofructokinase, platelet)
- PTGS1 (prostaglandin-endoperoxide synthase 1)
- PTN (pleiotrophin)
- RGS1 (regulator of G protein signaling 1)
- RGS17 (regulator of G protein signaling 17)
- SFTPA2 (surfactant protein A2)
- SFTPB (surfactant protein B)
- SLC6A8 (solute carrier family 6 member 8)
- TMSB15A (thymosin beta 15A)
- TNFSF10 (TNF superfamily member 10)
- TREM2 (triggering receptor expressed on myeloid cells 2)
- VSIG4 (V-set and immunoglobulin domain containing 4)
- WT1 (WT1 transcription factor)
- XIST (X inactive specific transcript)

Decreased expression (54):
- ABAT (4-aminobutyrate aminotransferase)
- ACSL5 (acyl-CoA synthetase long chain family member 5)
- ADD3 (adducin 3)
- ADH5 (alcohol dehydrogenase 5 (class III), chi polypeptide)
- BDH2 (3-hydroxybutyrate dehydrogenase 2)
- BEX1 (brain expressed X-linked 1)
- CEACAM6 (CEA cell adhesion molecule 6)
- CXCL12 (C-X-C motif chemokine ligand 12)
- CXCL14 (C-X-C motif chemokine ligand 14)
- DHRS2 (dehydrogenase/reductase 2)
- DKK1 (dickkopf Wnt signaling pathway inhibitor 1)
- DLC1 (DLC1 Rho GTPase activating protein)
- DLK1 (delta like non-canonical Notch ligand 1)
- EBP (EBP cholestenol delta-isomerase)
- FABP1 (fatty acid binding protein 1)
- GABRP (gamma-aminobutyric acid type A receptor subunit pi)
- GGH (gamma-glutamyl hydrolase)
- GOLGA8A (golgin A8 family member A)
- HOXC6 (homeobox C6)
- ID1 (inhibitor of DNA binding 1)
- IFITM1 (interferon induced transmembrane protein 1)
- KRT19 (keratin 19)
- LDLR (low density lipoprotein receptor)
- LGR5 (leucine rich repeat containing G protein-coupled receptor 5)
- LMCD1 (LIM and cysteine rich domains 1)
- MAGEA3 (MAGE family member A3)
- MMP11 (matrix metallopeptidase 11)
- MXRA8 (matrix remodeling associated 8)
- MYO1B (myosin IB)
- OLFM4 (olfactomedin 4)
- OLFML3 (olfactomedin like 3)
- OSBPL8 (oxysterol binding protein like 8)
- PCOLCE (procollagen C-endopeptidase enhancer)
- PER2 (period circadian regulator 2)
- PLAC8 (placenta associated 8)
- PLAT (plasminogen activator, tissue type)
- PPIF (peptidylprolyl isomerase F)
- PPM1H (protein phosphatase, Mg2+/Mn2+ dependent 1H)
- PRKCA (protein kinase C alpha)
- QPRT (quinolinate phosphoribosyltransferase)
- S100A7 (S100 calcium binding protein A7)
- S100P (S100 calcium binding protein P)
- SERPINA1 (serpin family A member 1)
- SLC19A2 (solute carrier family 19 member 2)
- SLC39A4 (solute carrier family 39 member 4)
- SLC39A8 (solute carrier family 39 member 8)
- TBX3 (T-box transcription factor 3)
- TCN1 (transcobalamin 1)
- TFF1 (trefoil factor 1)
- THBS1 (thrombospondin 1)
- TMEM97 (transmembrane protein 97)
- TSPAN7 (tetraspanin 7)
- TSPYL5 (TSPY like 5)
- VCAN (versican)
